Organism: Homo sapiens
Source: Harmonizome dataset LINCS L1000 CMAP Signatures of Differentially Expressed Genes for Small Molecules
Set type: small molecule perturbation
Association: gene-small molecule associations by differential expression of gene following small molecule perturbation
Measurement: gene expression by L1000 assay

Increased expression (157):
1060P11.3, ADD3, ADGRA2, ADIRF, ALCAM, ANPEP, APBB2, APLP2, AQP9, ATF3, AZGP1, BAG6, BEX3, BHLHE40, BSG, BTG1, BTG2, C3, C7, CALM3, CASP7, CCDC85B, CCL2, CCL20, CCL4,
CCN1, CD177, CD52, CD69, CDK5R1, CDKN1C, CFB, CHST15, CLDN5, CSF2RB, CTSL, CTSZ, CXCL2, CXCL3, CXCL8, DDIT4, DEPP1, DHCR24, DPYD, DUSP1, EEF1A2, EFEMP1, EFHD1, EGR1, EGR3,
EPAS1, EPHX1, ESYT1, EXPH5, FOLR1, FOSB, FOXO4, FTH1, G0S2, GADD45A, GADD45B, GANAB, GAS6, GATA2, GDE1, GPD1L, GPX3, GUCY1A1, H1-10, H1-2, HBB, HDLBP, HES1, HLA-B, HLA-C,
HLA-F, HLA-G, HOXA5, ID1, ID2, ID3, IER2, IER3, IFITM1, IFT57, IGFBP2, IGLL1, IL6, JUN, JUNB, KDR, KLF10, KLF2, KLF4, KLHDC3, LAPTM4B, LGR5, LTB, LTBP3, LYN,
MAFB, MAGED2, MN1, MYC, NEFL, NFIL3, NFKBIA, NR4A1, NR4A2, NUPR1, ORM1, PAPSS2, PCSK6, PDGFRA, PHLDA1, PLAGL1, PLAU, PLAUR, PLD3, PMAIP1, POLR2E, PSENEN, PTGS2, RARRES2, RGCC,
RGS1, RGS16, RGS2, RHOB, RNASE1, RPS6KA2, S100A8, S100A9, SCGB1A1, SELENBP1, SEMA3C, SERPINE2, SFN, SFTPB, SGK1, SIK1, SLC2A3, SLPI, SMYD3, SOX4, TGFB1, TMSB15A, TNFAIP3, TNNC1, TPSAB1,
TPSB2, TRIB1, TSC22D1, TUBA1A, VTCN1, ZC3H12A, ZFP36

Decreased expression (165):
ACBD3, ADNP, AFG2B, ALKBH1, AP5M1, ARID4B, ASF1A, ATF1, AURKA, BAG5, BASP1, BCAR3, CANT1, CASP8AP2, CBR3, CCNA2, CCNF, CD58, CDCA4, CDK7, CEBPZ, CENPA, CEP350, CEP76, CHD1,
CIAPIN1, COG2, CREM, CRK, CRNKL1, CRY1, CSNK1D, DAAM1, DBF4, DHRS2, DICER1, DKFZP586I1420, DKK1, DUSP14, DUSP4, DYRK1A, EED, EIF4E, EXOSC4, FABP7, FASTKD5, FBXL12, FBXO28, FOXJ3, GALNT6,
GATM, GGNBP2, GINS1, GRWD1, GTF2B, GTF2E1, HMGCS1, HOMER1, HOPX, IPO7, ISG20L2, IST1, JADE1, JMJD6, KANK1, KEAP1, KIAA0485, KLHL9, KRABD4, KRT7, KYNU, LAMTOR3, LHX2, LPAR1, MAB21L1,
MAK16, MAPK6, MBNL2, MED13, MEPCE, MFAP1, MID1, MRPL46, MTCL1, MTF2, MTPAP, N4BP2L2, NAA38, NEDD9, NET1, NOAZFP, NOL11, NOP16, NOTCH2NLA, NRIP1, NRN1, NUP62, NUP98, NXT1, OBI1,
PDGFA, PIK3R1, PMS1, PNN, POLR1D, PPARG, PRPF4, PSMD12, PTRH2, PXDC1, RAE1, RBM12, RCHY1, RIN2, RNF4, RNMT, RPP38, RRP8, RRS1, RYBP, SACS, SCAF8, SCGB2A2, SLBP, SLC20A1,
SLC7A1, SLC7A11, SMG8, SNRPE, SNRPG, SNX11, SPEN, SUV39H1, SYNJ2, TAF9, TASOR2, TBP, TBPL1, TEFM, TIMM17A, TIMM9, TIPARP, TLCD3A, TLE1, TMEM11, TNPO1, TP53BP2, TRIM9, TSC22D2, TYRP1,
UMPS, UQCRH, USP1, UTP3, WAPL, WEE1, YTHDC1, ZBTB35, ZCCHC2, ZCCHC8, ZNF146, ZNF189, ZNF200, ZNF22, ZNHIT3

Set: BRD-K77681376_2-morpholino-N-((4-nitro-1H-benzo[d]imidazol-2-yl)methyl)-9-(thiophen-3-yl)-9H-purin-6-amine_A375_6.0_h_10.0_um
